# LJP008 HEPG2 24H-dasatinib-10

Organism: Homo sapiens
Source: Enrichr library LINCS L1000 Chem Pert
Set type: genes differentially expressed after treatment with a drug or compound
Resource: https://clue.io/

Up-regulated or higher (50):
CALD1, CHL1, PROS1, SELENOP, IGFBP3, MT1G, CP, CPD, KDM6A, SQSTM1, MAOB, PHGDH, CEACAM6, SOX9, RGS1, CBS, GULP1, MMP7, CYP1B1, MAFB, EPRS1, NPC1, CD9, MTHFD2, ASNS,
FADS1, PCK2, LCN2, RNASE4, NIBAN1, UGT2B28, SYNM, CRISPLD2, SRC, SRPX, NUPR1, SLC7A11, GPC4, VGLL4, LTF, DCLK1, EIF4EBP1, BTG2, CLDN10, CXCL14, BAD, FDFT1, IFRD1, ATF4, PSPH

Down-regulated or lower (25):
- ECM1 (extracellular matrix protein 1)
- ADIRF (adipogenesis regulatory factor)
- EFEMP1 (EGF-like fibulin extracellular matrix protein 1)
- TGFBI (transforming growth factor beta induced)
- NR2F2 (nuclear receptor subfamily 2 group F member 2)
- KLF4 (KLF transcription factor 4)
- PLOD2 (procollagen-lysine,2-oxoglutarate 5-dioxygenase 2)
- MYB (MYB proto-oncogene, transcription factor)
- POLE2 (DNA polymerase epsilon 2, accessory subunit)
- THY1 (Thy-1 cell surface antigen)
- CA12 (carbonic anhydrase 12)
- SGK1 (serum/glucocorticoid regulated kinase 1)
- TNFRSF11B (TNF receptor superfamily member 11b)
- MBOAT7 (membrane bound acylglycerophosphatidylinositol O-acyltransferase MBOAT7)
- IGFBP7 (insulin like growth factor binding protein 7)
- SRGN (serglycin)
- PTGER4 (prostaglandin E receptor 4)
- RPA1 (replication protein A1)
- TRIB2 (tribbles pseudokinase 2)
- BIRC5 (baculoviral IAP repeat containing 5)
- OPN3 (opsin 3)
- RHOB (ras homolog family member B)
- MAP7 (microtubule associated protein 7)
- TNIP1 (TNFAIP3 interacting protein 1)
- P2RY14 (purinergic receptor P2Y14)
